# CPC006 VCAP 6H-chr 2797-80.0

Organism: Homo sapiens
Source: Enrichr library LINCS L1000 Chem Pert
Set type: genes differentially expressed after treatment with a drug or compound
Resource: https://clue.io/

Up-regulated or higher (48):
- ABL1 (ABL proto-oncogene 1, non-receptor tyrosine kinase)
- ADRA2A (adrenoceptor alpha 2A)
- ARID1A (AT-rich interaction domain 1A)
- PTK2B (protein tyrosine kinase 2 beta)
- STX1A (syntaxin 1A)
- XYLB (xylulokinase)
- ARHGAP28 (Rho GTPase activating protein 28)
- ASB4 (ankyrin repeat and SOCS box containing 4)
- NOTCH1 (notch receptor 1)
- ZNF586 (zinc finger protein 586)
- HSPH1 (heat shock protein family H (Hsp110) member 1)
- ADH5 (alcohol dehydrogenase 5 (class III), chi polypeptide)
- CASP1 (caspase 1)
- BCKDK (branched chain keto acid dehydrogenase kinase)
- ERLIN1 (ER lipid raft associated 1)
- PRPH (peripherin)
- CLEC16A (C-type lectin domain containing 16A)
- C5 (complement C5)
- LDLRAP1 (low density lipoprotein receptor adaptor protein 1)
- UTP25 (UTP25 small subunit processome component)
- CLPX (caseinolytic mitochondrial matrix peptidase chaperone subunit X)
- BCL10 (BCL10 immune signaling adaptor)
- C6orf62 (chromosome 6 open reading frame 62)
- APOE (apolipoprotein E)
- ASRGL1 (asparaginase and isoaspartyl peptidase 1)
- RBM15B (RNA binding motif protein 15B)
- AZGP1P1 (AZGP1 pseudogene 1)
- PTGER4 (prostaglandin E receptor 4)
- CCL17 (C-C motif chemokine ligand 17)
- NAXD (NAD(P)HX dehydratase)
- MARS1 (methionyl-tRNA synthetase 1)
- DSG2 (desmoglein 2)
- CMAS (cytidine monophosphate N-acetylneuraminic acid synthetase)
- CFAP68 (cilia and flagella associated protein 68)
- SLC27A3 (solute carrier family 27 member 3)
- GRID2 (glutamate ionotropic receptor delta type subunit 2)
- NTRK2 (neurotrophic receptor tyrosine kinase 2)
- TRIM13 (tripartite motif containing 13)
- CA12 (carbonic anhydrase 12)
- PKP3 (plakophilin 3)
- PWP1 (PWP1 homolog, endonuclein)
- SYK (spleen associated tyrosine kinase)
- BUB1 (BUB1 mitotic checkpoint serine/threonine kinase)
- CUL4B (cullin 4B)
- ARID5B (AT-rich interaction domain 5B)
- LSM14A (LSM14A mRNA processing body assembly factor)
- CDHR1 (cadherin related family member 1)
- COL1A1 (collagen type I alpha 1 chain)

Down-regulated or lower (35):
- ACAA1 (acetyl-CoA acyltransferase 1)
- AGPAT1 (1-acylglycerol-3-phosphate O-acyltransferase 1)
- ATP6V0A1 (ATPase H+ transporting V0 subunit a1)
- ATXN2L (ataxin 2 like)
- BDH2 (3-hydroxybutyrate dehydrogenase 2)
- BLTP2 (bridge-like lipid transfer protein family member 2)
- CANX (calnexin)
- CD80 (CD80 molecule)
- CDKN2D (cyclin dependent kinase inhibitor 2D)
- CDV3 (CDV3 homolog)
- CHMP6 (charged multivesicular body protein 6)
- DSCC1 (DNA replication and sister chromatid cohesion 1)
- DUSP4 (dual specificity phosphatase 4)
- FGFR3 (fibroblast growth factor receptor 3)
- GABRR2 (gamma-aminobutyric acid type A receptor subunit rho2)
- GINS1 (GINS complex subunit 1)
- GM2A (ganglioside GM2 activator)
- GPX1 (glutathione peroxidase 1)
- H2BC8 (H2B clustered histone 8)
- HK3 (hexokinase 3)
- IL12A (interleukin 12A)
- LPGAT1 (lysophosphatidylglycerol acyltransferase 1)
- MRPL19 (mitochondrial ribosomal protein L19)
- MTCL1 (microtubule crosslinking factor 1)
- NPC1 (NPC intracellular cholesterol transporter 1)
- NRIP3 (nuclear receptor interacting protein 3)
- PDE4DIP (phosphodiesterase 4D interacting protein)
- PLCB3 (phospholipase C beta 3)
- PMAIP1 (phorbol-12-myristate-13-acetate-induced protein 1)
- PSMB5 (proteasome 20S subunit beta 5)
- RFX5 (regulatory factor X5)
- RGS10 (regulator of G protein signaling 10)
- RNMT (RNA guanine-7 methyltransferase)
- SMNDC1 (survival motor neuron domain containing 1)
- TIMM9 (translocase of inner mitochondrial membrane 9)
